CRCGN015_MCF10A_48H:M16
Homo sapiens, Harmonizome dataset Carcinogenome Chemical Perturbation Carcinogenicity Signatures

cadmium chloride 100.3 um perturbation at 48 h in MCF10A (Carcinogenome)

Set type: small molecule perturbation
Association: gene-small molecule perturbation associations by differential expression of gene following small molecule perturbation
Measurement: gene expression by L1000 assay

Increased expression (1000):
WIF1, HMOX1, SHC3, DLK1, CT55, PIK3CA, CCDC169-SOHLH2, TBC1D17, PTGIR, ARRB2, HOXC5, LGI2, HTR1E, KRT83, MOCS1, UNC5C, SLC18A1, TMEM143, KCNQ4, SYP, PIK3R5, GNB3, TFAP4, GHRH, ZNF197,
PRH1-TAS2R14, FEV, HOXC4, PTPRN, CCDC181, B3GAT1, ZNF205, ZNF816, SV2A, SALL2, GPR162, CRMP1, OTOR, SPINT4, CCDC9, ONECUT1, ZNF175, GSTM2, COLEC10, PYHIN1, AIPL1, HAND2, PGLYRP4, GRPR, CNOT3,
SEMA7A, WRNIP1, ST8SIA5, CELA2B, CPLX3, MRPL37, REM1, TNFSF8, ARID3B, TERT, PACSIN3, DPF1, CRYBA4, TPSD1, KIF26B, TBX4, ZNF132, KCNJ1, HROB, PROP1, ZNF253, KIR3DL3, PTK2B, DNAH6, BMP10,
PRKCE, IQSEC3, ACVR2B, BRS3, GABRA3, COL19A1, CETN1, ITIH1, NRGN, SLC5A2, CCDC71, SARM1, CASR, TAF6L, CDH20, CRYBA2, TUBA8, CACNG2, NTSR1, RNF25, ZNF385D, PCDHB1, GNL1, DUSP9, KIF25,
FCHO1, PDE1B, SGF29, JHY, CRX, ZNF671, SPANXA1, MTSS2, CLCN1, ZNF444, RAPGEF1, CRYBB1, GFRA4, LIMD2, GRAP2, ACAN, DNAH7, IMPG2, NYX, PLPPR1, CCDC33, ZNF350, ST8SIA3, ADAM30, RPUSD2,
FLRT1, VCY1B, ARR3, SNTG1, ZNF787, ANKRD44, SRCAP, GPR63, ST3GAL5, OR2H1, KCNA1, GNAT1, SLC9A3, TAS2R4, MYO16, STC1, CCDC177, TFDP3, SPAG4, DAO, CENPO, CFAP69, CALHM2, LIN7B, WDR62,
KCNJ5, TP73, EGF, DGKI, IFT22, CLDN14, SLC12A1, BAHD1, ADCYAP1R1, DRD5, DNAI4, IFNAR1, SLC13A3, RASA4B, PLPPR4, ETV3, ICAM5, CNMD, SOCS2, THRB, ZNF79, LOC102725023, KCNA10, ERO1B, TBX6,
LUZP4, RBM15B, PNMA3, KIR2DS4, IL25, GJD2, OPRD1, SCN3A, NDUFAF5, IFT140, KLK15, TLL2, ZBTB39, PLSCR2, DOK1, RFX1, TRIM49D2, OR7C1, DHRS2, G6PC2, GNAT2, CYP2A13, EMX1, UCP1, ZP2,
AMELY, ETV6, SCN4A, CLEC5A, ZNF507, GJB4, NCR2, CYP4F8, TRAPPC14, BARX1, GFRA2, SIGLEC9, FAM90A1, TRIM49B, OR5I1, AGAP2, CNGA1, EFCAB6, SLC17A7, ADAM21, ZNF629, AMT, PDE6H, HMX1, CSRNP3,
PKDREJ, AANAT, AMBP, TGM5, TMLHE, GIT1, IFNW1, SLC4A5, CD80, CBX2, PRR3, GFM1, ARL4D, NMBR, EFNB3, EFR3B, S1PR2, SYN1, CLDN8, KRI1, NTN3, SLIT3, MPP2, RANBP3, PSPN,
SLC5A7, SLC8A2, PCDHB8, SPHK2, HTR6, SIGLEC5, GPRC5D, PLA2G2F, TFPT, NECAB2, GNG13, CNPY4, GSTM3, AVPR2, SMIM41, AIRE, RAB43, ZNF688, OR10H3, ZNF415, APBB1IP, BEST2, SLC34A1, SLC18A3, CCN5,
LHX3, TREH, CEMP1, TAS2R16, SLC1A4, PRAMEF13, INSL5, NCR1, DNAJC17, SERGEF, KIR3DL1, SLC1A7, STMN3, MED9, RSPH14, ZNF549, CAMK1D, VENTX, GAGE1, KRTAP2-3, PHAF1, RIMBP2, RDH8, SDK2, CIITA,
KIAA1614, LFNG, TAS2R13, DNAH17, GEMIN7, LRRTM2, SERPIND1, ADGRF1, SAGE1, PLG, ZNF287, FOXH1, SPATA17, INA, TFAP2B, CCDC134, ZNF331, TRHDE, SPI1, HAO1, ZNF559-ZNF177, NPAS1, BCL2L10, KRTAP5-3, SIRT4,
MMP27, PROZ, RAD54B, PRAMEF26, CABP5, MIMS2, PRR36, SPIN2A, LBP, VRTN, FICD, GHR, ADGRB2, GUCA1B, EMC10, SEMA6B, FGF23, FTCD, DIPK2B, CRYGA, FN3K, OSGIN1, GJA8, GPR15, ASGR2,
EXD3, DNALI1, SLC24A4, LIN37, KCNC4, EYA3, CPLANE2, OR1G1, TEC, BTNL2, TRPV6, CYSLTR2, CHST4, TCP10L, KIR2DS2, CACNA1F, TRAIP, ANKRD37, TACR3, PARP11, GSTT4, TMEM223, LGALS13, ATF7IP2, GPR85,
AMN, PRSS50, GRIN2A, MNX1, CHD6, CEBPE, HCN4, MYO3A, B4GALNT1, SLC13A4, ZIM2, MAGEL2, SHOX, GABRG3, SLC6A11, ZPBP, OXCT2, GHRHR, GRM7, TLX2, EMILIN2, SNAI1, EML3, CLDN9, USP27X,
ATP8B3, PDGFRA, LEFTY1, CHRNG, CNNM2, OR3A2, FAM163A, NXF3, MADCAM1, RFX3, GRK4, FAM117A, FCAR, ZBTB3, CACNG3, TRIM11, CEACAM4, E2F2, ALX3, GABRB2, CAB39L, AKAP5, MAPK11, HTR1A, BEND5,
EXOSC4, TDRKH, GOLGA6B, SLC17A2, CA5A, OTUD7B, SLC6A2, MEPE, PCDHA3, POU2F2, ACTL8, PTGDR2, IFT54, ANO2, ODAD2, INKA2, GRM6, STON1-GTF2A1L, ZNF93, CHRM2, AGTR2, FAM131B, GRIK4, ST7L, APOL5,
XRCC3, NAA11, OR1E2, LRRN2, MIER2, ZNF157, USH2A, ASMT, IL1RAPL2, RBPJL, MAPKAPK5, ADGRB1, FGF3, LSAMP, STEEP1, IL9R, HTR3B, NPY4R2, CYP3A7-CYP3A51P, PRAMEF10, NFKBIL1, NOX3, KIAA1549L, MSI1, PAX1,
SNED1, NCAPH2, HPCAL4, SORCS3, PRSS23, NHLH1, TGFB3, KIF21B, GPR132, ELMO1, GTPBP10, WNT6, MAGEC1, IRAK3, NEUROD1, PRDM11, RAPGEF3, TRIM13, SCG2, SRY, FKBP6, LOC102724652, PREX2, SCN3B, RAB36,
CHRNB4, MYBL1, CLCNKA, VPS33A, DDO, NEUROG3, UNC13A, IQSEC2, SERPINI2, CDH9, SOX5, KRT37, POU6F1, GIPR, CCNH, OR1A1, COL5A3, ST3GAL2, PAH, MOGAT3, FAH, PCDHGA11, ABCG4, GRM5, MROH7,
HTR1B, ZSCAN2, WNT3, ZNF208, KCNH4, H4C7, PAX4, ERN1, DNAH2, ADAM20, PRDM9, CD101, GPR25, GPR50, SSTR4, CADM1, OBSCN, ZNF225, B3GALT1, CCL16, TBL1Y, ITGB3, DNAH9, DCAF15, CES3,
SCN2A, FKBP8, TULP1, FGF5, MLLT1, KRT32, FSHR, SYNGR4, BRD9, GABRA4, PCDHA9, ZNF768, IKZF2, ASCL3, KIR3DL2, DRC3, ADRA2B, ZNF221, ACTL6B, PCLO, FRMPD4, ZNF606, GCNT4, CLCNKB, GPR176,
CYP7B1, PEX5L, TSSC4, GTF2IRD2B, RAD51B, OR1D2, CAMKV, SIX3, DNAAF3, HUNK, KRT12, UPK2, INS, ORAI2, CACNA1G, PDE12, CNTNAP3B, SERPINA10, TMEM156, KMT2D, FGF7, SCN8A, IL13, GRIN2B, ACSM3,
UPK1A, PURG, DCX, ADAM18, NOVA2, OR2S2, TAB1, SCG3, SPTBN5, CLXN, SURF2, EFNA2, NINL, PTMS, PLEKHA8, OR2B2, NEU2, KCNK10, GRID2, DRC11, GABRB3, PAPOLG, SAMD14, OR1D4, INSRR,
CTXND1, OR10J1, ZNG1A, GJA9, PCDHA6, PDE1C, NXPH3, ZBTB5, PDE6A, CYP26A1, WDR4, DLX5, GRIK3, ADA2, BFSP2, DLGAP2, VTCN1, ZNF749, DRC4, PCDHGA9, AGK, CHRM5, NXPH4, GNGT1, NGF,
IL36A, CD1E, TRPV5, LIN28A, CCR8, DDX25, TCEA2, SIGLEC6, PDE7B, SLC16A8, CHRNA10, CHRNB2, DTNB, ADAMTS20, ADAM29, CIBAR1, LEFTY2, ADH1A, ADAM11, POU6F2, MORN1, CLBA1, FSCN2, ACVRL1, CBL,
ULBP1, TAS2R10, ARMCX4, VTN, CNGB1, RTL8A, KCNJ9, CATSPERH, AMPD1, FSHB, CA1, HSFX2, SH2D3C, GAL3ST4, ZNF821, BUB1B, GPR21, ZNF613, CRYGB, UMOD, PCCA, DLGAP1, FGF14, FST, DOT1L,
FSCN3, PHOX2A, VSX1, NPHP1, TBKBP1, ZNF154, P2RX3, OR7E24, DENND2B, SLC17A4, PCDHB13, PRDM16, ST8SIA4, SOX3, OPN1MW3, DNAI1, OR11A1, LAIR1, SLC2A14, CRADD, CCDC28B, CABP2, PHF13, ANKS1B, IFNA10,
FEZF2, AOC2, MMP23B, MTMR10, INHBC, CTRC, ZNF133, WDR25, NTNG2, MROH9, KISS1, IL1B, MAGIX, PTP4A3, TAS2R3, CA5B, SPATA6L, KCNQ1, PLCH2, TRMT9B, RXFP3, CD4, ZBTB44, SPANXB1, RASA3,
FMNL1, MAPK8IP1, NGB, HIC2, POMC, ZSCAN26, GSTM4, HEYL, CFAP43, DLX6, TBX5, TEX15, ZNF324B, ACVR2A, ATP1B2, PITX3, ZFP37, TFDP2, TSHB, FUT5, SYNE3, DENND2A, DGKB, TSPO2, SLITRK2,
SLC22A13, RAB40A, VWA7, MAGEC2, CMKLR1, SSTR2, CDH22, P3H3, ICAM1, ASPHD1, KCNB2, CCDC86, OR7A17, NR6A1, TMOD2, AQP7, CNTN2, DUSP28, FBXO41, CNTFR, YBX2, DCAKD, GAGE8, ARHGAP22, PGK2,
ZKSCAN3, ARHGEF12, RFPL1, FCGR2B, ZIM3, PRR16, ZNF324, PPP1R13B, ITIH4, MASP2, LIM2, TAS2R8, GPC1, ANGPTL3, MAP4K2, PNLIPRP1, PMFBP1, GRIA4, SPATA7, MC1R, SLC26A1, TAGLN3, TLX1, NKX2-1, ARHGEF15,
AMOT, TSNAXIP1, GML, H2AP, IFT38, NFKBIB, KIF17, CCDC106, CD37, TMEM8B, MED25, KLK14, PKIA, NTN1, CHIA, IL5RA, PLEKHH3, RADX, AMHR2, PRDM13, PRKACG, POM121L2, PLA2G2E, MYO15A, KLHL29,
RNPEPL1, CALB2, NLRP3, PLEKHF1, ABCA6, IFT46, DCC, PDZD7, TRPM2, ZNF257, FAAP24, SAMSN1, KCNJ4, A4GALT, RRP9, KNG1, NPPA, KLHL1, CHRNA3, OR2W1, NFIX, MAMLD1, CDK3, TEDC2, RRH,
GRTP1, CARD14, NPHP4, RNLS, KCNH1, ADRA1D, PRDM14, SLC2A4, ASGR1, THPO, TNFSF11, HOXA3, CPNE7, ABCD2, RASSF8, CRIPTO3, CELA2A, NANOS1, PTTG2, RGL4, ZNF835, VPS50, ACOT11, HS3ST3B1, GMEB1,
AKR1C4, PAX7, ZBP1, ELAVL4, CORT, HBE1, RGSL1, RAD21L1, FGR, DGKG, KCNQ3, TAAR2, ST8SIA2, NCR3, HRH2, IFNA8, KCND1, PBX2, DUSP21, ANGPTL2, SSX3, PCDHA2, LILRB5, PSKH1, CNKSR2,
ZHX3, STX2, NPY2R, POLD1, ENTREP2, PTPRU, ACSM1, TEF, TRPM8, HCRT, PPEF2, ARHGAP24, MASP1, RGS17, TBX10, GRK3, APOH, GBX2, HRH4, ARC, KCNG2, LHCGR, SERPINA6, SLC6A16, MGAM2,
KDM4D, MAGEB3, NFATC4, WNT2B, KLK1, MIIP, ZIC3, PTPRT, SPACA1, CYP17A1, TRPC4, ZNF74, IFT56, CAMK4, GPATCH2L, ZFR2, TPO, CAPN11, THOC6, DSCC1, NRSN2, GPR3, GHSR, CADM3, SEC14L5,
SCN9A, DNAAF1, IL1R1, MED22, GLRA3, CEP72, MYH15, CDY1, CES1, GPR75, KNL1, PCDHGA10, KIAA0319, APOBR, PLCB1, PRLH, CUX2, LZTS1, TSPOAP1, PSG2, PCYT1B, BBS9, ADAM2, CELA3B, CFAP46

Decreased expression (1000):
RGS2, KCNK1, KRT14, ANXA3, PLK2, DSG2, SLC25A46, LRP10, MSMO1, OAT, IARS2, CDK7, ZDHHC6, JPT1, ZBTB11, CLTC, ZBTB35, OXA1L, CAMLG, YME1L1, UFM1, MYC, PARP4, VDAC1, MPZL1,
HSPB1, KHDC4, COL17A1, UROS, AKT1, CCT3, BAG3, CDPF1, WDR11, ARL5A, PCNA, ADI1, ELOVL6, STAMBP, PIGG, XPO1, DDX46, SLC39A6, TCERG1, IDI1, VPS4B, MCUR1, TXNDC9, PPIC, PDCD6IP,
ORMDL2, NHP2, USO1, PPP2CA, PYGL, KIF5B, FKBP3, ARL6IP5, SPRR1B, JTB, EPRS1, ITPRID2, CLK4, AHNAK2, ACOT9, SKIC3, SLC35F2, SEC24B, MGST2, GTPBP8, UQCRQ, SACS, GTF2A2, TRAPPC3, EXOC1,
CLOCK, PCBD1, IL18, DDX5, CREG1, ST6GALNAC2, MRPS16, HACD2, PFKP, G3BP2, UPF2, COQ2, CTSL, PUF60, KCTD3, MTPAP, SLC22A5, FAM53C, RNPEP, YIF1A, MED23, MICU2, ENOPH1, EBNA1BP2, HPS5,
DHX29, GOLGA4, CMC2, BICD2, SEC24A, ANKRD17, PIK3R4, NNT, JMJD1C, FGFBP1, ABCE1, SPTLC1, DMXL1, LXN, DDHD2, UBP1, SLIRP, TUBB6, CLPX, KRT17, ALDH18A1, TMED7, SKP1, FIS1, AVPI1,
HSD17B7, RAB4A, REEP5, KLF5, RCOR1, TFB2M, SMPDL3A, GCNT1, SAR1B, CNDP2, TARS1, ZMPSTE24, MRPS15, HEATR1, LAMTOR3, CDC123, DNAJB14, KDSR, SACM1L, RTCB, PRMT5, ABHD2, NUDT9, SHOC2, EAPP,
MST1R, LDHD, EMC6, ARPP19, SKIC2, BECN1, KRT10, LGR4, HNRNPF, UQCR10, MEX3C, ATMIN, STOM, LPGAT1, LAMC2, CHPT1, EZH2, BCL7B, MAP1LC3B, NDUFB1, H2AZ1, IBTK, SERPINE2, CCNI, ACSL3,
DAAM1, WAC, AFG3L2, NUP58, PPIP5K2, TGFBR2, CCNB2, ALDH9A1, RNASE7, TASOR2, ARID4B, PPA2, HNRNPDL, GFUS, TIMM13, LYPLA1, KIF14, SREBF1, TOMM70, HSP90AA1, CCDC6, ADO, MTDH, BAZ2B, MGST3,
GCNT3, CSNK1A1, TARBP1, TRAPPC8, VPS28, NUP54, COX7C, MARCHF7, IDE, WDR12, ASAH1, ZNF106, FNBP4, IARS1, ACBD3, MRPS30, ABI1, OXCT1, LRBA, MOAP1, SYNGAP1, PPP2R2A, RPL36, SEC31A, SUMF2,
ZDHHC24, TSPAN3, CD58, TMED3, DYNLT3, SLTM, NRBF2, VPS26A, SRSF2, RPS27L, DSC3, RFK, MRPL3, LUC7L3, HINT1, NEMF, RALB, TJP1, HARS1, ANXA7, G3BP1, ATP5MJ, BLVRA, RBM25, S100A2,
NAA15, TM4SF1, ACTG1, CXCL13, PPCS, COX5B, TIA1, SLC30A9, EPHA2, MUL1, TIGAR, CASP7, NRIP1, GCSH, POLR2B, COX5A, HNRNPR, CCT6A, WAPL, NCK2, DSG3, PSPC1, S100A14, NEFH, AKAP11,
NIT2, LGALS3BP, TSPO, PITRM1, UGCG, SLC41A3, RNF111, NDUFS1, SEMA4D, NEK7, ETNK1, HSPA4L, FSTL3, SLC46A3, SLC19A2, TNFRSF10B, RPS6KA1, IGF2R, KIF20A, BAZ1A, MTR, ATP5MC3, SERBP1, FLRT2, PRPS2,
TMBIM4, UBA3, TBC1D4, NOLC1, GZMK, CCT7, CLINT1, SLC27A2, UTP3, LARS1, UQCR11, ATP6V1G1, ADRB2, ZMYND11, CLIC4, CSNK1G3, FBXO7, STK25, CAP1, BIRC2, KRT6A, NEK9, DCAF6, NPR2, LGALSL,
BNIP2, GGNBP2, NDUFS5, MTMR6, NDUFS2, GRSF1, SECISBP2L, LAMTOR2, YAP1, CEBPZ, SRRM1, SKIC8, OSBPL1A, REXO2, EFNB2, PRPF18, WASHC4, RBBP7, LRPPRC, YTHDF2, BHLHE40, CAV2, EIF3A, CRK, ASDURF,
GALE, NAA35, ODAM, COPB1, MVP, DNM1L, WDR43, RTRAF, MTUS1, SH3D19, SEC23A, AKIRIN1, WSB2, CRTAP, DNAJC9, SLC25A32, USP8, COX6C, PALLD, ITGAE, STAM, BZW1, SULT2B1, SLC35A5, KRT16,
SUB1, ACTR10, DYNC1H1, TMEM165, LRPAP1, CEACAM6, MAP7, ATP5F1A, PJA2, NSA2, HNRNPAB, SPG11, ZNF207, CDC73, TSNAX, SLC12A2, PFDN1, CSE1L, TMEM267, MAGED1, RAB11A, NPC1, CAVIN2, BTBD1, TMEM168,
LAMP2, USP33, KPNA4, LIPG, DTD1, OXSM, GNPAT, SYNE2, MACF1, IMPA1, BTN3A2, MPPE1, EGFR, PIGH, NDUFB3, TIMM9, IMPA2, RHOA, MAP4K4, TIPARP, TAF1D, CDK2AP1, MPHOSPH8, SERINC1, TMEM87A,
GALNT15, SNX24, RPS26, YTHDC1, LAD1, NDUFC1, TMA7, PSMD8, F2RL1, MAP7D1, SLC35D2, ATP6V0E1, RLIM, VOPP1, UQCRC2, HSD17B12, DNAJC10, VCPKMT, TLCD3A, ATP5IF1, LANCL2, SPRR2B, NBR1, PRKAR1A, DLGAP3,
MISP, QDPR, LANCL1, CDC23, NCOA4, UCKL1, EIF4EBP3, KDM3B, NCK1, RPL34, MTIF2, RAI1, NME2, PSMA4, CLTB, IMPDH2, F2R, ZFYVE16, HDAC2, AKAP10, NOL8, BCLAF1, ZC3H15, NDUFA8, EDF1,
CLN5, DYNLL1, SLC6A15, ALDH1A3, SPOP, RPL36AL, CNPY2, ACTR3, CMPK1, CNIH1, XPNPEP1, GYG1, LOC128125822, TOP2B, LOC102724428, HMGCS1, FBXO3, EMC7, MYZAP, CNRIP1, ACO2, IFRD2, ADAR, RETREG3, RPP38,
YRDC, CLCN3, ZNF185, UBA2, DMAC2L, KIN, LTBR, HMG20B, TCF12, EFNA1, CHD1, ZZZ3, PRKAG1, TRIM44, DYNC1LI1, HSPD1, RIOK2, GMDS, PLAGL1, CTAGE8, CDA, SLC52A2, PEBP1, NCBP3, MRPS7,
OLA1, SUPT16H, MAPK9, LYSET, UBB, UTP11, COBL, FHL2, CSTF3, TMEM248, ATP5F1C, TBC1D3G, SRP72, SERPINB1, TAC4, HPRT1, ELOF1, TMOD3, STX17, ENDOG, LSM8, SDHB, PPA1, TM2D3, HIGD1A,
ASAP1, WDFY3, CAPN7, PCMTD2, CSK, UTP20, PNPO, TMX1, TOM1L1, PSMG1, SLK, CCNA2, RBFA, TMEM14A, CLIP1, ITGA6, CD81, TOR1AIP1, ADGRE5, CCT4, RCOR3, URM1, SYNGR2, PIK3C2A, RETSAT,
RSAD1, CD164, TJP2, CAPRIN1, EPPK1, SDAD1, CHMP4B, TMEM33, RPS27, TFF1, WDR37, YARS2, ATP5MC1, CASP6, C1QB, GDI2, ALG8, SET, KMT5B, DUSP14, NETO2, TRIP12, FERMT1, VPS35, COX6B1,
CAPZB, PSMD1, NEDD8, TMEM135, RSRP1, KRT6B, TMEM184C, YTHDF3, ENDOD1, INTS3, ZNHIT6, MEMO1, SRSF8, TSPYL1, AFG2B, HNRNPK, TMEM106B, NDEL1, SEC11A, SUCLG2, CAB39, ICE2, ITGB6, NT5C, PHKB,
LAMB3, YY1AP1, RANBP9, PTPN12, CHMP2B, BMS1, B2M, PRRG4, PHLDA2, ANXA5, BCL10, SLC25A3, PRPF39, COMMD3-BMI1, GTF2H1, MRPL12, ATP1B3, EMC8, RNF103-CHMP3, RRAGC, RPS15A, ARGLU1, TBCA, GALNT1, MRPL39,
TLE1, WDR1, S100A9, CBX3, PABPC3, SREK1, TMEM131, MAPK6, EIF3J, ITFG1, GPM6B, MICA, CANX, FAM13B, GALNT2, MAK16, MMP24-AS1-EDEM2, OGFRL1, SNRPE, ADAM10, TM7SF3, PLP1, KARS1, RAB5IF, FRS2,
BAG1, PCYOX1L, USP9X, DHX15, CLNS1A, RABAC1, PRMT3, MSRB2, KIF23, TAF9, RARRES1, MT2A, CRTC3, MYO5C, ABCF3, PDZD8, ZMYM2, SMAD2, PRG2, HMMR, GLB1, IDH3A, FASTKD5, NDUFAF1, CCNG1,
UCK2, PHYH, ANP32B, DHRS7, DHCR7, DGAT1, RPS27A, MACROH2A1, PCDHB11, LIN7C, COXFA4, PTER, HOXA10-HOXA9, CEACAM5, SUCLA2, RBBP6, PTGES, TOMM20, EIF4B, RCC1L, SKAP2, RUSC1, KIAA0232, CTPS1, TDG,
CHIC2, CTSV, GNG12, PPID, DCTN4, DSG1, MRPS27, ELF2, ATP5F1D, PHC2, AP1AR, ATP5ME, C1GALT1, RBM14-RBM4, GJB3, MAPKAPK2, TRIM37, MCAM, GMPPB, NPC2, TRAM1, CEP350, CTR9, ATP5MF, CD151,
TRIM16, MRPS33, GZMA, ZBTB24, SH3BP4, UBE2D3, HMGCR, INPP5F, S100A7, ADGRA3, TERF2IP, APRT, COMMD3, PSMD12, PRKAA1, SMARCA5, TRPC4AP, PROCR, DNAJC1, SPRR1A, SEC16A, FSTL1, ATP5PD, DERA, AKAP8,
SOX15, GRAMD2B, MYCBP, PWP1, MCM9, FRYL, SUPT20H, LSM1, ATG9A, SSR1, YTHDC2, APEX1, CYP51A1, SEPTIN10, SFPQ, RDH11, ACLY, DDX42, LDLR, SPDL1, FAM20B, PMP2, PITX2, ANAPC1, ZDHHC3,
IP6K2, NMRK1, CLCA2, PMPCA, MBNL2, COCH, TMX2, COX7B, HEXIM1, ZC3H11B, INTS13, PSMB4, GTF3C3, CDK6, EIF4G1, STX16, MGAT4B, WWTR1, PMF1-BGLAP, PXMP2, HADHA, HMGB1, SRPRB, RGS1, SLC31A2,
GOLT1B, DHTKD1, INPP4B, BCAP29, DCTD, GAPVD1, PDLIM5, TM2D1, TSPAN14, UPF3B, S100A8, RBM15, AREL1, CDIPT, ATP6AP2, MKRN2, HNRNPD, PABPC1, GNA11, ITGB4, IL36G, POLR1A, PLEKHA1, H3-3A, NFIB,
GRHPR, IPO7, MIS12, KCTD9, UBE2K, PPIG, GOLGA8A, SSR2, TNFSF10, POP5, EIF3I, PDLIM2, TACC3, LARP4, HSPA14, MYH9, TAX1BP3, ANAPC5, PUM1, TXNDC15, S100PBP, RAD50, SEC61A1, UBXN8, PI3,
CTSW, SERPINB3, PPP1R12A, PKP3, COX7A2, PHACTR2, DDB1, RAB5A, RNF220, COMMD8, RPRD2, NUDT18, UQCRH, ATP13A2, PRKACB, MTX1, GHITM, BST2, GOLGA7, CASZ1, PLAC8, RPL39, TIMM10B, GNAI1, FGD6,
KANSL1, SNAPC1, SLC7A6, SCYL3, SF3B1, SEC23IP, PAIP1, ZFX, CHSY1, DDTL, SARAF, LINC02762, XRCC5, SLC30A5, RPS29, RAP1GDS1, PLIN3, IGFBP7, SERPINB6, RAPGEF6, RXYLT1, EIF5B, TDRD7, RABGGTA, HSPA9,
NFKB1, TMEM147, RPRD1A, PON2, RPL17-C18orf32, ECHS1, BMAL1, RSU1, NME4, DAG1, NOAZFP, MFSD1, TMEM9B, LSM4, LOC124907782, SNX6, APOBEC1, PALS1, SPAG9, TMEM50A, SPATA20, PPP6C, KBTBD11, NEDD4, PPP1R8,
TXLNA, MLANA, OSBPL8, LSM7, SLC16A4, ARPC1B, CELF2, ECPAS, PISD, CORO1C, XPC, SCD, CDCA4, CD320, GATD3, PRRG1, MITF, NPM1, POLG2, NAT10, GUF1, KPNB1, APPL2, ACSL1, ELOVL1,
ALG11, EHBP1, ETFB, TYRP1, TCN1, CNOT7, SPINT2, PSMA3, NCSTN, ZMAT3, MED13, ARPC1A, MRS2, FASTKD1, PRRC1, ARMC1, EEIG1, TMEM134, SMG8, GTF2I, PAQR3, ATP13A1, C2CD5, TPR, SLC25A36
